# Insights Socs3 Depletion Keratinocytes GSE94743 1

Organism: Mus musculus
Source: Enrichr library RNAseq Automatic GEO Signatures Mouse
Set type: genes differentially expressed between conditions of a GEO RNA-seq study

Up-regulated or higher (250):
Slc4a7, Pde12, Pdpr, Itch, Skint6, Slc6a14, A2m, Chad, Sbds, Itgbl1, Il1r2, Vps13a, Echdc1, Sack1b, Naa25, Tmprss11f, Camsap2, Mga, Chd1, Phip, Trpm7, Dsc3, Ca13, Chl1, Angpt1,
Exph5, Abcb1a, Cyp2j8, Nav3, Esyt2, Wee1, Ca3, Prkdc, Gcnt2, Lyst, Ascc3, Npat, Rgs1, Appl1, Crebrf, Fam107b, Polr1f, Tasl2, Prrg4, Gm11992, Tlr8, Serpina3n, Pparg, Ankrd26, Focad,
Ptprc, Brd10, Prkd3, Atp13a5, Rb1cc1, Bmp5, Ivns1abp, Cep290, Tlcd4, Naaladl2, Iqgap1, Tprg1, Cd109, Cyp2f2, Tmem123, Cxcl16, Ugt1a1, Apc, Lnpep, Pros1, Dop1a, Ehf, Gm12551, Wdfy2, Abca12,
Cd207, Il36b, Snx13, Srpx2, Nup153, Tgoln1, Aadacl4fm5, Wwp1, Dst, Pias1, Mmrn1, Skic3, Sf3b1, Ppfibp1, Aadacl4fm2, Eea1, Col8a1, Klhl28, Ptar1, Zfyve9, Xpo4, Tmem106b, Kpna1, Cav2, Dhx15,
Taok1, Cd36, Usp9x, Dennd4a, H60c, Cd86, Prnp, Erap1, Elovl5, Omd, Cep295, Gm44973, Mpzl3, Stag2, Abcb1b, Bche, Slc38a2, Lrrk2, Nampt, Hcar2, Bbox1, Trp53inp1, Pank3, Map2, Dsg1b,
Ddi2, Fam91a1, Ercc6l2, Tlr4, Zfp871, Spink5, Spag9, Atad2b, Retreg1, Musk, Rock1, Dync2h1, Tmod3, Zfp800, Lcor, Ranbp2, Gm9938, Hrnr, Awat1, Gcc2, Arap2, Sema3d, Skint1, Hp, Sdr9c7,
Dnttip2, Hmgcr, GM14548, Map4k5, Hdc, Mtmr6, Lmbrd2, Adgrf4, Ahnak, Rps6ka3, Ifngr1, Arhgap5, Dlg2, Slc30a4, Gm14391, Pcyt1a, Cpd, Larp4, Bltp1, Hectd1, Ndel1, Ereg, B2m, Cyp3a57, Anxa8,
Cp, Aadacl2, Ddx3x, Pkhd1l1, Rapgef6, Abi3bp, Akap9, Serpinb2, Gnai3, Vps13b, Ccdc186, Agfg1, Ccser2, Hilpda, Il1rap, Adgre4, Map9, Cnot1, Rapgef5, Calml3, Aadacl2fm2, Mctp2, Herpud1, Cped1, Hgf,
Bdp1, Vamp7, Dnajc3, Gk, Prpf4b, Cfh, Creg1, Ifit2, Acox2, Rlf, Fnip1, Birc6, Adgrf2, Skint4, Atrx, Rif1, Inpp4b, Zbed6, Scgb1b27, Eif1a, Efr3a, Cep192, Usp34, Alg10, Rdh11,
Osmr, Cast, Nhlrc2, Dsc1, Itga2, Atp7a, Aadacl3, Jmjd1c, Mtmr1, Cilp, Dmxl1, Samd9l, Itga8, Klrb1b, Ltn1, Slc6a4, Rab27b, Elovl4, Cxadr, Alox12b, Nbeal1, Oxr1, Ankrd12, Dpyd, Il13ra1

Down-regulated or lower (250):
2810408A11Rik, Abcc6, Abi3, AI606181, Ajm1, Ankle1, Ankrd54, Arhgef39, Ark2c, Armcx2, Atp1b1, B3gnt8, Baiap2l2, Bard1, BC030867, Bcl2l12, Bean1, Brsk2, Cacna1a, Cacna1h, Capn11, Cars2, Cbx6, Cbx8, Ccdc102a,
Ccnf, Ccnjl, Cdh23, Cdk10, Cenpt, Cep131, Chst2, Clasrp, Col6a4, Cpn2, Csrnp2, Ctxn1, Cxxc5, Deaf1, Dkk1, Dnaaf8, Dnah2, Dnajc30, Doc2g, Dvl2, Dynlt1c, Eef1akmt3, Eid2, Eme1, Engase,
Enkd1, Exoc8, Exog, Fam193b, Fam20a, Fbxl18, Fkbp1a, Galnt14, Gata3, Gfra4, Gga3, Ggnbp1, Gjc3, Gm16867, Gm7694, Gmcl1, Gnb1l, Golga7b, Gpr156, Gpr179, Grik5, Gtf3a, H1f10, H2ax, Hnrnpa0,
Hoxb2, Hoxb3, Igf2bp1, Inha, Iqank1, Irf3, Kcnd1, Kcnj10, Kcnmb4, Klhdc8b, Kmt5c, Krtap3-2, Lcmt2, Lef1, Leng1, Leng9, Limd2, Tbx1, Lman2l, Lmntd2, Lsm2, Magel2, Mamstr, Map3k12, Mapk15,
Marcks, Matcap1, Mbd3, Med18, Mepce, Mettl25b, Mid1, Mkrn2os, Morn4, Mpp3, Mrgpre, Msto1, Msx2, Mtcl1, Mterf4, Myo15b, Mzf1, Naa40, Ncam1, Nckap5, Ndn, Neil1, Neurl1b, Nfia, Nlgn3,
Noxo1, Nr2f2, Nrbp2, Nsl1, Nudt10, Pank2, Pck2, Pdlim4, Pdzd7, Pfas, Pheta2, Phf19, Pick1, Pidd1, Pimreg, Pkmyt1, Plcd3, Plekhd1, Plscr3, Pm20d1, Pmepa1, Polr2m, Ppp1r3e, Prdm11, Prkag3,
Proser3, Prr36, Ptges3l, Ptov1, Rab12, Rbpms2, Rccd1, Rcn3, Recql5, Rflnb, Rgs6, Rhno1, Ripor3, Rnf112, Rnf182, Rnpepl1, Rrbp1, Rtkn2, Rtl1, Rusc1, Cabp1, Sapcd2, Satb2, Scn2b, Selenon,
Sema6c, Serpinc1, Setd1b, Shank1, Sirt4, Skida1, Slc12a5, Slc24a4, Slc2a4rg-ps, Slc7a11, Slc9a5, Slx1b, Smarcb1, Smarcd3, Smim1, Smtnl2, Sox12, Sox21, Sox9, Sp7, Sp9, Spef1, Spout1, Ssbp3, St6galnac2,
Stmn1, Stx1b, Syt11, Syt15, Syt7, Tagln3, Tarbp2, Tbx4, Tcf7l2, Tedc1, Terf2, Tfap2e, Tgfbr3l, Tial1, Tmem107, Tmem151a, Tmem278, Tnfrsf13c, Tnfrsf25, Tnrc6c, Trim27, Trim59, Trim65, Trp53rka, Trp73,
Trpm5, Tulp3, Ube2c, Ubqln2, Ucn2, Unc13a, Usp29, Vegfb, Wdr54, Zbtb45, Zbtb48, Zcchc3, Zdhhc1, Zdhhc14, Zfp113, Zfp219, Zfp446, Zfp467, Zfp575, Zfp579, Zfp691, Zfp707, Zfp82, Zfp827, Zfp865

Study: GSE94743
